CRCGN014_HEPG2_3H:H05
Homo sapiens, Harmonizome dataset Carcinogenome Chemical Perturbation Carcinogenicity Signatures

2-[(1,1,2,2-tetrachloroethyl)sulfanyl]-3a,4,7,7a-tetrahydro-1h-isoindole-1,3(2h)-dione 40.2 um perturbation at 3 h in HEPG2 (Carcinogenome)

Set type: small molecule perturbation
Association: gene-small molecule perturbation associations by differential expression of gene following small molecule perturbation
Measurement: gene expression by L1000 assay

Increased expression (1000):
GHR, UBQLN2, NR1H2, TERT, CAPN1, MSRA, HSPA1A, RFNG, UBE2L6, MAMLD1, ST3GAL5, MINDY1, FAIM, RAB11FIP2, IL1B, PTK2B, MUC1, CPSF4, PTPN6, TRAPPC6A, DUSP4, PTK2, PMAIP1, FCHO1, SLC27A3,
ATP11B, STIMATE, CCNA1, P4HTM, SOX2, NOTCH1, STK10, PPP1R13B, CIAO3, PTPRK, PAF1, LYN, ARMCX5-GPRASP2, RTN2, SHB, C2CD2, RPL39L, CEBPD, RAI14, FUT1, NPDC1, EDN1, NOL3, PIK3CA, RAC2,
EML3, SYP, IFNAR1, CBR1, SIGLEC9, ARL4C, INPP4B, DNMT3A, GATA3, NENF, CXCR4, CSNK1E, DNM1, SNX7, CCL2, HERC6, DENND2D, ETS1, PTPRN, NXPH3, CYB561, TSC22D3, EPN2, HEBP1, CAMKV,
SPATA7, INA, KIAA1614, KCNJ5, LOXL1, ISYNA1, RASA2, FAABTP, NNAT, CAMK1D, GHSR, ICAM5, CHST4, SOCS2, GRIN2A, CPLX3, VAV3, RIPK4, CCDC85B, PCDHGA9, AIFM2, MOK, PSME3IP1, SQOR, LOC122526780,
ALAS1, TRIM2, MOCS1, LCN2, ZBTB3, ADRB2, CTSD, GNAT1, RASAL1, PLA2G4A, AP3B2, RTL8A, GHRH, PIK3R5, ITIH1, CXCL2, VTCN1, NVL, CLDN14, HYOU1, VENTX, BPHL, APOL5, MCOLN1, GSTZ1,
SCRT1, NEUROG3, MPC2, EFNB3, PRDM14, ST8SIA3, THSD4, GPR173, SH3BP5, BZW2, TDRD12, AJAP1, ARMCX1, NHLH1, PTGS2, TRIM13, SLC16A2, AANAT, PDE9A, TCF7L1, OPRD1, SLC6A12, ANXA1, EMC10, TULP1,
GPR132, IER5, FSCN2, ATOSB, GUCY2F, FOXJ2, CCDC71, CRYBB1, ANO2, INSRR, DYRK3, CEP70, RGPD1, APOBR, KRT32, NR5A1, SLC27A6, MYBPH, CRYBA2, FST, CRLF2, BUB1B, BARX1, POLM, NECAB2,
SPINT1, CETN1, CYP17A1, DCAF4, BNC1, PEX11A, PARP6, FRMPD4, CAB39L, PLCH2, TAGLN3, BAMBI, IKBKE, UNC13A, ARHGEF9, ZBTB48, TMEM143, P2RY4, RAB21, ACVR2A, RGL4, E2F2, GDF3, ALX3, PLP2,
NEUROG1, SUPV3L1, CACNA1C, ETV3, PAX1, RTL8C, IKZF1, WNT7A, MYO16, PDE6B, SBDS, TENT4A, SCN3B, ADCYAP1R1, CHRM2, SPI1, H2BC21, FGF5, DAGLA, SEMA7A, HTR1A, AMELY, IL25, GPR21, SNX13,
ACTL6B, HUNK, PTMS, TESK1, MYOF, SSTR4, WRNIP1, TMEM40, RHBDL1, P2RX6, MYBL1, COPS7A, SCG5, RTL10, GABRA4, HABP2, TOR1A, JAG2, DGKA, FOXH1, PLA2G2E, HYI, BMP10, STX4, CACNG3,
GPC1, PARP8, KRTAP2-3, MEF2C, GRB7, CTBP2, TBC1D30, TRIM46, UCP1, SLCO3A1, GPRIN1, ARMCX4, LMX1B, TMEM63A, JHY, GLI2, DENND1B, SAMD4B, PRDM12, AIPL1, MAGIX, PARP11, SH2B3, GPRIN2, PPM1E,
REM1, LHX3, LPAR6, CD200R1, SDK2, OMP, TNFAIP8L2-SCNM1, HSF4, PTPN1, TBX5, CALY, FFAR3, PACSIN1, ZIC3, OR5I1, KIF26B, OR10J1, PCDHA2, TRAPPC14, ZNF354A, TBX1, CHRNG, GDPD5, LINC02210-CRHR1, WNT6,
AMH, CHRM4, PRRG3, HSFX2, KCNIP2, GPRC5D, PRMT8, YKT6, NFATC4, TMEM158, RAPGEF1, HPCA, SERPINB2, C5AR2, HROB, ILK, SYN1, CEP15, RUSC2, TAS2R3, LPAR2, HMX1, GNB3, PCGF1, EXD3,
GPR176, SLC16A8, ZNF362, BCL11A, CASP10, PMM2, STEEP1, VGLL1, TBXA2R, GPR27, HOXB1, IPO13, RARG, PLXNB2, PSG5, SCN8A, SARM1, DAPP1, NIPSNAP3B, USP53, KCNS3, CD300A, RXFP3, CCDC57, NTN3,
TRHDE, TEX13A, HOXA3, SV2A, LIN37, LRTM1, FEZF2, MMP24OS, MOB3B, PRSS16, RSAD2, ACVRL1, MAPK11, HCRTR1, DGKB, TCEA2, IMPG2, RCBTB2, CCKAR, UBE2Q1, FAAP20, CABP2, PPP2R3A, MAP4K2, RRS1,
ATP8B3, IFT54, FKBP6, ADGRG1, CHAC1, POU5F1, IGFBP3, GALNT8, FRMPD1, CDHR1, LHX6, B3GALT4, DNAJB5, EDEM1, ZFR2, DOT1L, POLL, RIC3, SLC7A10, DOC2A, RNF25, SMNDC1, CRX, PRKAG2, MEST,
LDAF1, CRYGA, SEPTIN5, LIMD2, CRMP1, TSPO2, KCNQ2, VWA7, JPH3, CCDC33, SNTG2, CALHM2, PRKX, APBA2, MGAM2, PNMA3, PARM1, TIMM50, ADRA2B, DRP2, SNPH, CABP5, FBXL12, CORO1A, ARHGAP8,
TMEM35A, NPAP1, HDAC9, CACNB3, PRLH, GJB5, ZKSCAN3, CTRC, DNAH2, NACAD, ESR2, FGF23, ITFG1, NTNG2, RHEX, NRGN, CCRL2, BAD, GPR75, FAM90A1, ADGRF1, SNCB, HSD17B1, MC3R, SHC1,
RUNDC3A, ZNF514, CELSR2, GP9, SEC14L4, SAMD14, AGAP2, CPLANE2, RASA3, TES, CACNA1F, TRHR, PRDM9, MAPK8IP2, DLK2, TEF, ATOH1, FOLR3, CLPTM1, CACNA1E, KIAA0930, RDH16, FGD1, RASL11B, ATXN10,
NXPH4, SNAPC4, MID2, PRKG1, SEMA6B, CAMSAP2, ADGRB2, EMX1, HRK, KCNE1, TMEM109, MSI1, S1PR5, LINC02854, GRM4, ARID5B, IFT140, GPATCH2L, IGFBP5, CHRND, CPLANE1, BTBD8, RAB3B, ZFP36, NEUROG2,
MBTD1, GRIK4, PPP6R2, RALA, NTN1, PELI1, OR1A2, SYNPO2, LHB, TNFSF8, KIF24, MAP3K10, PDE1B, OR3A3, SMIM40, TIMP2, GRAPL, ROBO3, EDN2, MMP2, NGB, CACNA1G, AQP7, FGF18, EPS8L1,
CDH22, NRDE2, TULP3, MPPED1, SYT13, TAS2R4, BCO1, RNF44, IFT38, GABRQ, AVEN, ELMO3, POU4F3, NXF3, LGALS13, OR2C1, EPX, GPR50, TP73, H4C7, GDI1, FAT2, KRT83, HESX1, PCDHB1,
EYA3, SLC2A4, IKBKB, PCLO, SLC20A2, LMAN1L, CELA2B, ZNF440, EPHA3, RBM41, ATP2A3, MYH15, LTBP4, IL36R, STXBP1, SSTR3, CALCR, CACNA1B, CA5B, NFKBIL1, GDAP2, GJA3, ERMAP, TBPL1, PRAMEF13,
PTGIR, MAGEC3, DRD2, HFE, IL22, EHD2, PLA2G2F, USP29, ARRB2, HSPA1B, EVX1, SLC1A7, CASS4, LYL1, CABP1, TSPYL5, KLHL9, ATP6V1B1, SHOX2, VSX1, SORBS3, ALK, DNASE1L2, IAPP, RGL2,
RGS19, SLC7A4, GNA15, PPWD1, BRS3, PRKCE, OR2H1, RFX3, PRR15L, KLK15, NT5E, KLRG1, PLSCR1, LDOC1, PCDHA10, PRAMEF10, TAS2R13, SPAM1, CHRFAM7A, TRIM10, PLEKHG5, H2AP, NPBWR2, INHBC, LRRC3,
KIF5A, RPS6KA6, PROP1, LIN28A, SIRT6, SLC24A4, RXRG, LYZL6, DECR1, ZNF345, KCNA10, DIPK2B, TGFB1, ASB13, OR12D3, LALBA, SORCS3, INPP5K, EVC, MORN1, COQ8B, MAP7D3, CTAG2, UTF1, CHRM5,
QTMAN, CALM3, SH2D3A, MYCL, VAX2, WNT1, MTFR1, PAFAH2, NPY4R2, RND3, ZNF34, SUSD4, CYSLTR1, DYRK1B, OVOL3, PRKAR2B, PCDHGA11, FGF8, CYSLTR2, CDKL5, SH3GLB1, SLC8A2, BAK1, ODAD2, JPH2,
HIC1, HHLA1, OR10H3, HTR1B, KCNH6, THRB, RFX1, GDAP1L1, EPHB1, WNT11, NHLH2, TSKS, FRMD4A, PPIL6, ANXA11, IFT22, NMUR1, DPH2, L1TD1, PODNL1, RAB36, CEMP1, TACR3, TNFRSF25, LY6H,
PLSCR3, ARPIN-AP3S2, AVPR2, PDE12, ZNF507, SPIDR, MBOAT7, DKK3, CRABP2, TBX6, EPHA7, FSHR, FABP3, TNFRSF11B, KCND1, NIPAL3, TPBG, A4GNT, NYNRIN, FAM110A, DDX25, MOGAT3, CRYBA4, WNT4, GHRHR,
JUN, SOX18, DNAJC17, TNFSF12, NR2E3, SLC2A11, ZNF205, RBFOX2, TRIM45, KCNMB3, YIPF3, PID1, CNGA1, TCP11, TCIRG1, ENTHD1, PCDHA9, TFAP2A, ADIRF, NRBP1, MEPE, GIPR, PACS1, ERC2, KRTAP5-3,
TMEM259, HELLS, GUCY2D, GDAP1, GNAT2, BAG3, KCNAB1, CHRNB4, IL20RA, CSNK1G1, GALR2, CDC45, MUC3B, ANGPTL3, FKBP1B, COX16, RCVRN, ZNF257, CDH6, BCL2L10, HPCAL4, BEX4, LAMB4, CPTP, TAF13,
PTTG2, NDOR1, IL37, WNT5B, HOXC5, NCAPH2, GSC2, SBF1, CA7, HTRA1, CSN1S1, FGF14, OTOR, GRID2, TTC9, EXO5, CDC42EP3, OXCT2, DNAI4, PCDHA6, KIR3DL1, RHBDF1, FLCN, MOSPD3, PALM,
PGAP4, EPB41L4A, PLS1, MAP9, PLPPR4, TBC1D17, EMILIN2, PPFIA3, CYRIA, PLEKHO2, FGFR2, ZNF358, ZNF74, RBM8A, GATA1, ARHGEF4, LGALS12, SPATA6L, WNT3, NCAPD2, GRPR, SLC5A2, SLC17A5, ZNF33B, CNTNAP3B,
CBR3, OR1G1, SIX3, EML2, GJA9, COLEC10, HCN4, PSORS1C1, PICK1, DRD1, PITX3, CRYZL1, CIDEA, CRYGB, NMBR, POU6F2, TOP3B, FCN2, ITGA8, FBXL8, POLR1B, USP5, PSG2, IL11RA, SOX21,
UNC5B, EXPH5, MACO1, NKAIN1, SWAP70, ZNF221, DOCK5, STARD8, LOC102725023, GAS6, MASP1, ACVR2B, GABRB3, H1-3, GNL1, ABCA12, CACNG2, RMDN3, ADCYAP1, FOXE3, AP3M2, SLC22A13, HSPB3, ZIM3, FAM204A,
IPO9, CHODL, ARC, OR1E1, ZSCAN9, MMP27, EEF1AKMT4-ECE2, G6PC2, RFPL3, GABRG3, FOXO4, PTP4A3, SLC22A14, GPR32, LGALS9C, MRLN, AICDA, FN3K, CCDC9, CREB3L1, TRPV6, LUZP4, ADH1A, MAF, NCR1,
RBPJL, CTNND1, CNTFR, RAI2, CASP1, SLIT3, PITPNC1, GNG11, CHD6, CRHR2, PIK3C2B, TAB1, POMC, ITGA5, SHC2, SOX3, DRC11, AMBN, KIAA0408, LRRK1, GBX2, GADD45A, DLX4, FSHB, SLC9A2,
TCF15, OPLAH, ADAP2, KERA, ARHGAP22, KCNC4, LBX1, PSG6, DDIT4, SIGLEC6, GCNT4, SLC6A3, CHST1, KCNJ4, HTR1E, SLC17A2, PDE6H, SNAP29, SP100, FGF21, PLEKHG6, BMP5, NEUROD2, RRH, VAV1,
COL8A2, CAPN9, ADAMTS20, DYNC2I1, LPAR3, GPR153, PSKH1, RC3H2, BHMT, CDK3, TDRD3, TRABD, TSPAN9, CERT1, NOVA2, BRME1, NDST3, RGS17, MYO9A, SIGLEC8, ATG10, WDR26, LEFTY1, VRTN, POM121L2,
PAX7, BSN, CPNE6, VEZT, ERN1, SCN2A, TFPI2, MTMR11, ZMAT4, ZNF335, ARHGEF16, ZNF623, PHC1, OPN1MW3, KHDC1L, PLSCR2, SRI, TFR2, DEFA5, DRC4, VASP, GABRR1, GRAP2, ETV6, DPF1

Decreased expression (549):
YTHDF1, ETFB, FASTKD5, THAP11, PCCB, HAT1, DHRS7, TSEN2, UBE3C, NFKBIA, GALE, G3BP1, TSKU, ENOPH1, GLOD4, CASP7, ANKRD10, BCL7B, MRPS7, NLRP2B, PSMG1, CCNA2, HSD17B11, CD320, PUF60,
CDC20, CNDP2, PPP2R3C, MYC, CASC3, PROS1, B4GAT1, ACAA1, BDH1, ZDHHC6, NNT, GAA, CDK1, DSG2, TARBP1, NUP85, PIK3R4, ACOT9, WDR7, AFG3L2, SLC35F2, PCNA, LDHD, STAMBP, ASCC3,
PRCP, STAT1, ADO, CHPT1, KIF2C, ELAVL1, TXNRD1, CD58, SKIC2, HDAC2, CRYZ, CCT3, SUV39H1, SLC35B1, AGMAT, MEAF6, EIF4EBP1, KDM3A, GTF2A2, TCFL5, IARS2, IDE, ATP6V0B, MRPS2, TCTN1,
LRPAP1, EAPP, CMC2, JPT1, FBXO7, MRPS16, TMX1, ICAM3, RBM6, PGM1, CDK6, HNRNPF, TXLNA, ANXA7, RNMT, CCT7, CARMIL1, IST1, TSPAN3, VAPA, RNASE7, STUB1, LYRM1, LAGE3, FADD,
TIMM9, POP5, ODAM, OXSM, MSX1, UFM1, FKBP3, COPB1, PLEKHJ1, ZBTB35, TCEAL4, TRAPPC3, SRSF9, MRPL58, RGS2, INTS3, DCK, PYGL, ATP1B1, CAPN7, HPRT1, TCERG1, MID1IP1, MRPL3, HACD3,
PPM1H, GCSH, PSIP1, PEBP1, PXMP2, RBBP4, VAT1, IQGAP2, EIF4H, ABCB6, PUM2, KRT10, PARP2, SRP54, PCBD1, IDH1, AXIN1, BZW1, PRMT3, ATMIN, SKIC8, PMP2, XPO1, ZEB2, MRGBP,
STK25, TRPC4AP, CDC123, GOLPH3, YIF1A, SLC25A13, HMGA2, CEP76, KEAP1, ANAPC5, ERH, GALNT1, AKR7A2, CCNB2, BST2, BAG2, EMC6, RHOT1, CTTN, ALDH18A1, ITGAE, MKRN2, PGAM4, TMEM147, ADI1,
CDK5RAP1, SEC23A, CDA, SEH1L, MNAT1, CH25H, BECN1, PDIA5, RALY, AAR2, DDB2, RPAP3, NAP1L4, ECI2, SORD, PLP1, SLC25A46, TRIB1, UBP1, CYTH1, FSTL3, GALNT2, GGNBP2, P4HA2, MARCHF7,
UGDH, RRAGA, SDHB, RPP38, POLR3D, BUD23, ABHD3, USP1, RMDN1, DHRS11, IBTK, NOP56, PCK2, PYCR1, SNRPB, LYPLA1, POLR1A, FOSL1, NUP37, PFKP, SUPT16H, MRPL12, PDCD6IP, MTA1, STMN1,
ANKRD17, GRSF1, CST3, CCL13, CCL18, EDF1, ERBB2, POLA1, MEMO1, HSD17B10, DUSP14, GNPDA1, CTR9, CDKN2A, ASXL1, TSPAN6, MRPL19, MPZL1, PPP1R8, RTCB, RBFA, YTHDF3, ZBTB11, CRISPLD2, CTNNAL1,
PAXIP1, HDAC1, KDM1A, GMDS, RUVBL1, LOC112694756, ZFYVE16, NCOA4, MLEC, RNF220, SMCO4, PGRMC1, PMF1-BGLAP, ATP5F1A, TLCD3A, MAT2A, MCUR1, NAE1, HNRNPR, MARCKSL1, RFC2, SLIRP, SOCS6, RTRAF, TFB1M,
PAICS, TUBB2B, SEPTIN8, POLDIP2, PSMA3, SUZ12, NFS1, TIMM23, DAZAP1, RBM14-RBM4, ARFIP2, COL9A3, TBCB, HMGCL, PTER, RSAD1, TUFM, PRPS2, TGFBR2, HSPE1, EPB41L2, ZCCHC24, OTUD3, MAGEA1, ENDOG,
SDHC, BNIP3, PMPCA, SACS, FAM216A, SLC2A6, MRFAP1L1, PRDX1, ERP29, AKAP8, SCAND1, RAP1GAP, MAP3K4, CENPN, NIP7, SMN2, TOP2A, TUBA3E, UTP20, ACTR10, COLGALT1, CDC6, NCK2, TRMT61B, WDR43,
DCTD, SNAPC1, SNRPG, ENTPD6, POLD4, HSDL2, KANSL1, HEATR1, RBKS, TBX2, ODF2, HADHB, ATOX1, TYK2, FPGS, UCK2, AP1AR, TMEM38B, SLC2A8, SLC38A6, EIF4E, PTGDS, INTS13, CSE1L, SLC30A9,
GLB1, SAC3D1, TOMM34, MAP4K4, LGMN, ATP5PD, TOMM70, HEATR3, DNAJC10, RAN, LBR, NHERF1, CD151, SPAG4, ASDURF, ANKRD27, NEK9, DRAP1, GABPB1, ASF1B, TRAPPC2L, EMC8, CCT6A, MGST2, CASP3,
TTC28, DYNLL1, NFIL3, ZNF672, MTCH2, CDKN3, NOLC1, PLOD3, NIT2, TIPIN, NCOA6, PPP1CA, CLNS1A, YME1L1, SLC39A6, FTL, HERPUD1, IL4R, TRAF1, SLC1A4, ARPP19, PLIN3, RALB, LRRC20, FCER2,
PCF11, TBC1D4, CRTAP, PRPF39, PTGES3, IL32, IDH3A, CHST11, DENND5B, ZNF443, ATP5IF1, ITPA, FKBP10, ASF1A, DARS1, SLC19A2, ANAPC1, MRPL17, ALG6, DEPDC1, COMMD3, GATB, TMCO1, USP6NL, NUP98,
PHB1, ETNPPL, CDK4, GALNT10, WDR6, ARL6IP1, IGF2BP2, SNX6, UQCC1, NAT9, ECHS1, SELENOF, IFI30, ABCE1, GABARAPL2, LOC128031832, GUF1, CDK7, NT5C, ACY1, CENPA, DHRS2, SEMA4D, MRPL23, APPL1,
TRAPPC4, DBF4, DPM1, CD164, SPCS1, CAPRIN1, MEX3C, CKAP5, NAPG, SSR1, MED28, IMPA2, PAFAH1B3, CNPY3, PHYH, PIH1D1, UQCRC1, TMEM208, ZNF586, SNX4, MACIR, SELL, KIAA0232, TMBIM6, RPS26,
PSMD3, SOAT1, WDR1, DEK, CHEK1, RFWD3, PTP4A2, S100A3, COQ2, NDUFB3, C1S, CLTC, FZD7, PPIH, RPA3, SMCHD1, APOA1, HAS2, BLVRA, THAP12, YTHDF2, UBA6, MICU2, EML4, HNRNPA2B1,
SLC67A1, MELK, TDG, MALT1, CHEK2, NIPSNAP1, RPP40, PLEKHB1, DCBLD2, SACM1L, IER3, DDX54, AGPAT5, NELFB, NDC1, SCCPDH, CBX3, TLR4, AKR1B10, AIMP2, LRP10, MBNL3, COCH, RABGEF1, ATP6V0E2,
TMEM185B, PTPN11, ADAM10, SREK1, DDX5, LSM4, CARS2, COX17, GTF2IRD1, EIF5, RNF34, IP6K2, GMFB, PKIG, UGT2B28, VOPP1, WDR12, MTG1, U2SURP, SLC7A11, SEC23IP, ARFGAP1, MUL1, S100A2
